Set: CPC015 ASC 24H-doxorubicin hydrochloride-10.0
Species: Homo sapiens
Database: Enrichr library LINCS L1000 Chem Pert
Set type: genes differentially expressed after treatment with a drug or compound
Resource: https://clue.io/

Up-regulated or higher (126):
LOC100508797, TCF12, NRXN2, CHMP6, XBP1, LTBR, ARHGAP6, CAT, CLSPN, PKLR, PTPRJ, KCNA10, PGGT1B, NSUN6, APPBP2, PLEKHH3, TCF3, GJB3, ADCY9, CALU, QPCT, GID8, TNFAIP8, IL6ST, ITCH,
GOLGA1, ZNF287, PRL, MELK, DICER1, DDIT4, HSPG2, BNIP3L, OSER1, NRCAM, SIRT3, RAB3GAP2, DPT, NR3C1, AKR1B1, CD24, CD163, KRAS, HAVCR1, ZZZ3, MTERF4, HNRNPA3, KCNJ12, LUM, ARHGEF6,
JUN, CLN8, NOX4, LAMP2, NRXN3, HTR2C, WDR59, ACKR4, PRNP, OGFRL1, ANXA11, ZNF407, NR4A1, GDF10, CLIC4, IBTK, ATP5F1D, OR7C1, ST8SIA3, KRT10, ADAMTS7, ERBIN, ETHE1, HAX1, PVR,
ARSD, KIR3DL1, ITGB4, KIF18B, COPS7B, MARCKS, SLC17A7, CCN2, ATP2B3, CD80, UBAP2L, XRCC4, NOX5, PRR14, MFNG, CMAS, ATXN2L, TMEM106C, PDE4DIP, LMX1B, CDC16, PLSCR2, AOC2, KCNA2, ITM2B,
EPAS1, LAMB4, IKZF1, HTR3A, ZZEF1, LILRB3, ITGB6, CBLB, DDX28, GDI2, BCL7C, ADCK2, ITGB5, GLYR1, GALR2, PYY, MYC, KERA, DTNA, HBB, NR1H2, RAB14, PRKCI, A4GALT, GSTA3,
FOXC2

Down-regulated or lower (126):
CAPRIN1, NTRK2, CLN3, AGPAT5, HDC, DEFB1, C14orf93, NR2F6, BBS10, FOXG1, ADCY2, CACNG4, EVA1B, CD81, ACOX1, ARHGAP25, CASKIN2, APOC4, RARB, CEP97, CRB1, HPRT1, CANX, CEACAM5, LGI1,
IARS2, ASF1B, CETN3, PMPCA, CYP1A1, CD33, CDK9, CALR, ADRB3, CHRNG, ABCA2, ACTR1A, AMDHD2, AMT, TPD52L2, ABCC4, RRP8, CDX4, ATG13, ING1, UFM1, BTF3, DYNC2LI1, NPRL2, GLP2R,
PSTPIP1, DSG2, DOK2, KAZN, DEK, NPHP4, LMF2, CALM1, DDR1, ATF6, EP300, KSR1, NHLRC2, DCAF6, PNLIPRP2, TXNL4B, STK10, FNDC3A, CDC14B, MFSD1, CREB1, EGOT, CR2, AMZ2, PTK2B,
CAPNS1, IFNA2, COPZ2, C2orf68, GRN, PYGL, DENR, TRIM13, USP14, BMP7, ALOX5, TERT, MISP, ASB4, CCDC25, ATP8A1, WDTC1, ANKRD12, DIAPH1, GPX1, EPM2A, CACNG5, CACYBP, STXBP2, H4C4,
ITGB3, FLJ11292, DPF2, ELAVL4, GJB5, FIS1, AFF1, ABCC6, GFAP, ASCC3, KANSL1L, SNCA, BCR, CA14, ADH5, BHMT, ERGIC3, NFKB2, HSPB1, BFAR, IDH2, ST3GAL6, FAM50A, CAPRIN2, BAZ2A,
CCL18
